Silenced gene: TRMT44
Species: Homo sapiens
Database: CM4AI KOLF21J CRISPRi Gene Perturbation Atlas, Harmonizome

Up-regulated genes (265):
AAMDC ABCB5 ABHD3 ADGRA1 AK9 AKNA AMDHD1 ANKRD40CL AP5B1 APEX1 APLNR AQP1 ARL5C ARMH2 ARMS2 ART1 ASAH2 ATP1A1 B3GNT6 BIN2 BSND C16orf46 C6 CALHM4 CALML6
CAMK1D CCDC9B CCL27 CCNJL CDRT15L2 CELF6 CIROZ CLDN12 CLEC4C COPZ2 COX8C CPE CRAT CYP26C1 CYP2E1 DAO DCAF12L2 DHCR7 DLK1 DMP1 DNAJB11 DRC1 DUXB DVL2 DYNAP
EDDM3B EGR1 ENKUR ERG28 ERICH6B ERVH48-1 EXO5 EXOC3L1 FAM151A FAM187B FMNL1 FNDC8 FOXD4L5 FYB1 GABRB3 GATA4 GCOM1 GFAP GIMAP4 GNA15 GOLGA6C GOLGA8Q GP1BB GP5 GPR33
GPR50 GRIA2 GRIN1 GTF2IRD1 H1-5 H2BC13 H2BC3 HBA2 HLA-DQA2 HMX3 HNRNPD HORMAD1 HS1BP3 HS3ST6 HTR3E ICAM4 ICAM5 IFNL4 IGSF5 IL1R2 IL5 INHBB IQCN ISLR2 ITPR3
KANK1 KCNA1 KCNJ15 KDELR3 KIAA1755 KIF14 KLHDC7B KRTAP8-1 LAMB3 LIPN LORICRIN LOXHD1 LRPAP1 LRRC32 LVRN LY6S LY86 MAB21L3 MAGEA9B MCF2L MEOX1 MORN5 MOV10L1 MPO MR1
MRPS34 MSX1 MSX2 MTRR MYL10 MYOT NBPF19 NCAPH NCF1 NECTIN4 NEUROD4 NFIX NHLRC1 NMBR NME4 NPPB NUF2 NXPE1 OLFM2 OLIG3 OR52I2 OR56B2 OR6B1 OSCAR OTOF
OXER1 OXT P2RX6 PADI4 PALMD PAPOLB PCCA PDC PES1 PGAP4 PGR PLA1A PLCD4 POLG POU4F1 POU5F2 PPIB PRDM8 PRELP PROX2 PRR35 PRSS33 PSD2 PSG9 PTGDS
PTGS2 R3HDML RAF1 RECQL5 RELN RGS8 RLBP1 ROBO2 ROBO4 ROPN1B RPL6 RRAD RTN4RL1 SCIN SCPEP1 SDF2 SERAC1 SGCA SH3BGRL2 SHCBP1L SIAH3 SLC10A5 SLC10A6 SLC22A16 SLC26A1
SLC26A9 SLC29A4 SLC38A3 SLC46A3 SLC51B SLC52A1 SLC6A4 SLC6A5 SLC9A3 SLK SMIM36 SMIM45 SNRNP40 SP7 SP9 SPEGNB SPRR1B SRGN STATH SVOP SYCP2 SYNJ2BP TAC1 TACSTD2 TAS2R13
TAS2R19 TBX10 TBXT TCAP TENM1 TEX101 TEX13C TKTL1 TM7SF3 TMCO5A TMEM176A TMEM275 TMEM89 TMSB4X TPPP3 TPSB2 TPST2 TRAF7 TSNAXIP1 TUBA3D UGT2B7 ULBP1 USH1G USP13 VIM
VMO1 VPS53 WDR6 WFDC11 WT1 XKR3 ZACN ZC3H11D ZC3H12D ZFP57 ZNF317 ZNF575 ZNF648 ZNF705D ZNF713
